Set: Plasticizers Bisphenol Af Herbicide GSE87701 2
Species: Homo sapiens
Database: Enrichr library RNAseq Automatic GEO Signatures Human
Study: GSE87701
Set type: genes differentially expressed between conditions of a GEO RNA-seq study

Up-regulated or higher (250):
TFCP2L1, CKS1B, ITPRID2, DNA2, ALG10, RP11-673C5.1, GINS1, NEMP1, TPD52L1, BRIP1, MGAT5, SLC39A4, SKP2, WBP11, RERG, DSCC1, C5AR2, SMC3, STC1, NTN1, C6orf141, H2AZ1, ABCE1, RAB31, MTND6P5,
GAS2L3, TFAP2C, HBA1, MAT1A, OTOF, GRHL1, ZWILCH, RPRD1A, ARHGAP11A, NRIP1, GREB1, ANXA6, SPATA46, ARHGDIG, PAICS, SOX3, RASSF8, EIF1AX, SEH1L, LYAR, DDIAS, JAK2, RBBP8, PRUNE2, FBXO5,
SYTL5, LRR1, NMD3, KIF14, RABEP1, NOS1AP, ADISSP, ATAD2, ISG20, CXCL12, UNG, H2BC10, CCNA1, PGR, PCMT1, NPM1, TET2, STK26, KREMEN2, TPBG, TRAV30, SLC29A1, FKBP4, FMN1, TCF3P1,
IGSF1, ELP2, PTGES3, SF3B3, LDHA, MRFAP1, DARS2, PARP1, CCDC14, CTSD, SLC26A2, GART, AMMECR1, XRCC5, TTK, MICOS10, H4C16, UBE2S, RP1-34B20.21, BRCA2, AL121578.7, HEATR1, CAND1, LRIG1, RP11-166N6.3,
ELOVL2, AMOTL1, RAN, LONRF2, VXN, ADAMTS9, CCDC34, SEMA3B, SERPINA3, CDV3, ASPM, TMED10, DNAAF1, PIP4K2A, ANKRD36, TMEM164, ERLIN1, CSE1L, ST3GAL2, EZH2, NUP107, SGO2, MOCS2, CELSR2, H4C3,
SNX10, LRP2, ELF1, H3C12, SMPDL3B, PAX9, B3GALNT1, H4C4, SGK3, IL17RB, CEP128, MCM10, RFC3, MT-ND3, RNF32, SFXN2, DOK7, PBK, NOP58, LRRC58, MYBL1, RAPGEFL1, FAM156B, NAB2, KIF20B,
CRABP1, CA8, DCLRE1B, RAP1A, COL21A1, TIPARP, SERPINA1, SUSD2, DNAJC10, MAPT, HMGB2, DIAPH3, PDSS1P1, HIF1A, H2BC14, MTND4P14, RP11-295K3.1, POLE2, SNRPE, AMFR, CD44, RP11-788M5.3, PRDM6, MYB, DEPTOR,
TRIM59, ZNG1E, MACF1, LRRFIP2, TXN, LGALS1, H3C10, DIRAS2, LAMA3, ABHD2, BLM, GLA, RRM1, ANP32E, LMBR1, NUCLEOLIN, GMNN, MSH2, HSP90B1, SMCO3, CXCL14, C1orf226, ZNF695, TFF1, RNF14,
DSCAM, UGT2B15, CALHM2, SLTM, TIFA, FKBP5, RAB30, LDLRAD3, CNTRL, NFATC2, SRSF1, AMZ1, MAD2L1, ARF6, DPYSL2, TMED8, PIK3R1, DEPDC1, ALYREF, HEY2, SMS, CCNA2, ENDOD1, PRLR, MGP,
NME1, EGR3, NPY1R, GPER1, HPRT1, TIAM1, FREM2, SDK2, FBL, ARL3, RFC4, PKIB, MAMLD1, RET, ARHGAP24, AL121578.5, CIP2A, FANCB, ARID2, DDX10, INPP5F, ARHGAP33, ART4, SHCBP1, SYTL4

Down-regulated or lower (249):
RAPGEF1, DOCK11, KLF5, BCL9L, HCAR2, AHRR, IL1R1, CDH5, TRAFD1, SLC9A7, CCR7, JUN, GATA2, TACSTD2, EPS8L2, SYTL2, ARHGAP8, RHOU, COBLL1, BAK1, NEDD4L, PLEKHM1P1, RAP1GAP2, NIBAN2, ALDH3B1,
BAMBI, SALL4, CREB3L2, BIK, IRF1, CD47, MAB21L4, PKD1L2, PLXNB2, DHRS3, CLCN4, SEMA3F, SH3BP4, LRP11, ACOX3, DAB2, SAT1, CBX6, PTPRJ, SEMA5A, NRP1, KDR, ALDH1A3, HPS3, OCLN,
BICRA, LRP5, RP11-358L22.2, MYL12B, VSIR, FZD5, DGKD, FER1L4, ANO6, NECTIN4, PLA2G10, CDKL5, BTG2, LMO7, CRISPLD2, WWC3, RHOC, TLE2, TGFBI, CLMN, GAA, USP53, ALDH1A2, GATA6, BCAS3,
MPZL2, INSR, EFNA1, WNT7B, ARHGAP12, ABCC5, CAST, CCDC159, NTN4, GRB7, ALS2CL, SIX4, CNST, ZNF704, ZNF217, SIPA1L3, KRT81, GRM4, IL4R, KIF1A, PITPNM2, GCOM1, ADARB1, TSPAN14, RCAN1,
CCSER1, SLC22A23, FAM20C, MSX2, SLC12A7, GCNT4, LIPH, DENND11, OTULINL, CLIP1, VIPR2, INAVA, AQP3, RHBDF1, DYRK2, PSCA, CLSTN1, KLC2, FAM107B, APOBEC3B, SLC34A3, PHLDA3, MFAP3L, FAM171B, TMC4,
PACS1, AMIGO1, NPAS2, PLPP2, ARL4C, ESYT2, TJP2, RAB15, AHR, DOCK8, MGLL, EPAS1, HILPDA, CALCOCO1, CP, S1PR3, RAP1GAP, DRAM1, SCCPDH, TOM1L2, ADAM10, SORL1, CDYL, FAM174B, CDYL2,
TUFT1, KIAA0513, EXOC6B, CAB39, MAPK8IP3, CACNA1H, MYO1E, GAREM1, INPP5A, WIPI2, MISP, CLDN4, SPIRE2, NCOA3, BCAM, CAPN13, PBX1, DOCK5, ELF3, ITGAV, DEPP1, CELF6, ASAP1, RHOBTB2, BICDL2,
SLC2A6, SPTBN1, DOCK10, PDLIM1, OBSL1, CGN, RNF224, UPK2, SKIL, IQCN, UNC13D, SPINT1, CAMK2G, RASSF2, TMPRSS2, LTBP1, PLEKHA7, GUSB, TRIM24, CLEC3A, APOD, BDKRB2, PCDH1, YPEL3, NFRKB,
MUC3A, RNF207, PRICKLE2, GRHL3, VTCN1, TMEM45B, MYL12A, RAB27B, IFFO2, KRT89P, MAP3K9, CHKA, KIF28P, CTNND2, TAX1BP3, LHFPL2, SLC9A1, NEDD9, RNF144B, TNFAIP2, CLIP4, ANKS6, HES1, MTUS1, ZNF91,
SLC5A6, B4GALT1, IRF2BPL, TCP11L2, PLEKHM3, ATP9A, EPB41L5, TMPRSS4, CAMK2N1, FBXL18, VAT1L, COL9A2, PAQR7, NUDT4, GALNT10, ERC2, LIMA1, LRRN2, ERBB2, ACP6, ADCY5, FUT9, PRSS8, PTPRVP
